Organism: Homo sapiens
Source: Harmonizome dataset LINCS L1000 CMAP Signatures of Differentially Expressed Genes for Small Molecules
Set type: small molecule perturbation
Association: gene-small molecule associations by differential expression of gene following small molecule perturbation
Measurement: gene expression by L1000 assay

Increased expression (147):
1060P11.3 ABHD4 ADRB2 AKR1C2 AKR1C3 ALKBH1 ANKRD10 ANKRD12 ANXA1 ARAP2 ARL8B ATF3 ATF4 ATG101 BIRC2 CBLB CCDC93 CD52 CD55 CDKN1A CDKN2AIP CFP CGRRF1 CHIC2 CLDN3
CRABP1 CXCR4 CYB561 CYLD CYP1A1 CYP1B1 DAPK3 DDIT3 DLX2 DNAJB2 DSP DUSP1 DUSP14 EFNA1 EGFR EHD1 EMC3 ETS1 FGF13 FNTA FOSL1 FZD5 GABARAPL1 GADD45A GADD45B
GEM GOLGA8A GPRC5A HBEGF HDAC9 HIVEP1 HMGCL HMOX1 ICAM1 IER5 IFRD1 IL2RG IL6R IRS2 ISG20 KCMF1 KDM5B KLF10 KLF11 KLF4 KLF6 KLF7 KLHL21 KLHL24 KRAS
KRT17 KRT6B KYNU LGALS3 LIF MARCHF7 MED13 MICAL2 MIR22HG N4BP2L1 N4BP2L2 NBPF10 NCF2 NR1D2 PAN2 PLCB4 PLPP3 PPP1R15A PSEN1 PSPC1 RALA RCOR3 RELB RIOK3 RIT1
RNMT RUBCNL SAT1 SCGB1D2 SCGB2A2 SDC4 SERPINA1 SERPINB9 SERTAD2 SH3BP5 SIK3 SIRT1 SLC30A1 SLC31A2 SLC3A2 SNAPC1 SNX11 SOX9 SPAG9 SQSTM1 SRSF11 SRSF7 STX1A SWAP70 TATDN2
TFE3 TGIF1 TICAM1 TNFRSF12A TTC17 TUBB2A TUFT1 TUT7 TXNRD1 UAP1L1 UBAP1 UFM1 UGDH UPF2 UPP1 VAPA XIST YTHDC1 ZBTB43 ZC3H11A ZNF451 ZNF91

Decreased expression (125):
A2M, ADGRG6, AKT1, APMAP, AUTS2, B3GNT1, BACE2, BCHE, CA12, CALM3, CCNG1, CDK2AP1, CEMIP2, CETN2, CFH, CFI, COL18A1, COL1A1, COL1A2, COL3A1, COL4A5, COL6A3, CRTAP, CSTA, CYFIP2,
DAG1, DDIT4, DEFB1, DPYSL2, DUT, EIF4EBP1, EMP2, ENPP2, EVL, FAM3C, FASN, GALNT1, GPD1L, HMGA2, HS3ST1, HSPA8, ICMT, IGFBP2, IGFBP4, INSIG1, ISYNA1, ITGA4, KAZN, KDELR3, KIF20A,
LAMB1, LAMC1, LAPTM4B, LGALS3BP, LIG1, LUM, LY6E, MAGED1, MANSC1, MAT2A, MCAM, MGAT4A, MGP, MMP1, MXRA5, MYCBP, MYH10, NCAPG2, NDUFB2, NES, NME4, NNMT, NPTX2, NR2F2, NT5DC2,
OBSL1, OGFOD3, PAM, PARP1, PCLAF, PCNA, PDIA4, PEBP1, PHGDH, POSTN, PPP1R3C, PRSS23, PSAT1, PSCA, PSIP1, PTGDS, PYCR1, RAB11A, RARRES1, RCN2, RGS1, RRM2, RTN1, SCARB1, SCD,
SDC2, SELENOP, SKP2, SLC2A4RG, SNX10, SPARCL1, SRPX, STEAP1, STK39, STMN1, SUMO3, TACC1, TBC1D16, TGFBR2, THBS2, TIMELESS, TMEM243, TMEM50B, TMEM97, TMSB15A, TNFRSF21, TSPAN13, TSPAN6, TUBB, TYMS

Gene set: BRD-K99252563_QL-XII-47_HME1_24_h_3.33_um
